Organism: Homo sapiens
Source: Enrichr library LINCS L1000 Chem Pert
Set type: genes differentially expressed after treatment with a drug or compound
Resource: https://clue.io/

Up-regulated or higher (86):
DTNA, HUS1, RNF19A, HUNK, KERA, BMP3, SIGLEC8, PDE4DIP, IL12A, MVP, DCAF11, ERO1A, KIR2DS5, KIF22, TG, DNMT1, EHD2, NTRK2, CYCS, PRDM5, TJAP1, HTR3A, CRK, KIAA0894, ZNF83,
ITPR1, PHKA1, HAVCR1, TM9SF1, TBC1D1, P2RY14, PRPF18, SYTL2, MEAK7, HTR2C, NPTN, RNF34, ATP1B1, AFF1, P2RY2, PDK3, RTN3, DPF2, PARM1, AGO2, NPRL3, PROM1, FERMT2, IL13RA1, IL27RA,
ADCY1, NR4A3, MARS1, SPICE1, ARHGAP19, CXCR4, PATJ, ABI2, NRP1, INVS, IFT74, SFRP1, WASHC3, APOE, DDX31, ENDOU, ITPK1, CDH3, IL16, ETF1, IDH3A, ZFAND5, HSPG2, LEPR, SYNRG,
ZNF821, NOX1, GGCX, CXCL2, IFI44L, PPP1CA, NRF1, INF2, MPZL1, LMO4, GABRA6

Down-regulated or lower (52):
ACOX3, ACSBG1, ADAMTS2, ADCY2, AGL, AHSA1, AICDA, AIMP2, ANXA11, APOC4, ARHGAP25, ASGR2, ATXN7L1, BABAM2, BAX, BCAT1, BOP1, CACNB1, CCNF, CDH4, CDKN2A, CEACAM5, CELSR3, CEP83, CHPF2,
CIB2, CPNE6, CXCR3, DDR1, DHRS12, DHRS2, DNAJC22, DNAJC4, DOCK6, EEF1D, EPHA3, ERBIN, FH, FXYD5, GATA3, GHITM, GINS1, LDB3, PARP2, POLB, PRB1, PUM2, RAE1, SCARB1, STK10,
TOP2A, TWF2

Gene set: CPC012 HA1E 6H-BRD-K88708949-10.0
